# CPC012 A549 6H-BRD-A43155244-10.0

Organism: Homo sapiens
Source: Enrichr library LINCS L1000 Chem Pert
Set type: genes differentially expressed after treatment with a drug or compound
Resource: https://clue.io/

Up-regulated or higher (59):
ACTB, SERPINB13, TAF4, RARB, TRIM13, NR2F6, CACNB2, FOXN1, KCNQ2, PMP22, TGFBR2, NPAS1, ZNF586, NPBWR2, IGHM, HSP90B1, PTK2B, HSPH1, NPEPL1, APOE, DUSP3, PNLIPRP2, RPA1, NPY, WSB2,
KLK3, ITGB3, ETV2, CEP170, RPL18, REEP4, ST3GAL6, EPS8, KIF5C, PLPP1, PHGDH, RREB1, HEXIM1, ATP6V1E1, XK, ZNF132, DICER1, CEP57, AP1M2, MCTP1, WNT7A, PKLR, PRNP, UBQLN2, MELK,
DHRS7, NRXN2, HNF4G, GYG2, NUCB2, RASGRP2, PMPCA, GABBR2, SOX11

Down-regulated or lower (37):
ADM, AKT3, ARID5B, ASMT, CACYBP, CALM1, CD33, CENPM, CHIC2, CNOT7, COL4A6, COPB2, COPZ1, DAXX, EHD1, EIF1AX, EPS8L2, FDFT1, GMIP, HLA-DRA, NPC1, OXCT1, PHKB, RAC2, RNMT,
XBP1, ZNF787, ZNF79, ZNF821, ZNF84, ZNF862, ZNHIT3, ZNHIT6, ZSCAN12, ZSCAN16, ZYX, ZZEF1
